# CPC006 VCAP 24H-BRD-K08316444-0.63

Organism: Homo sapiens
Source: Enrichr library LINCS L1000 Chem Pert
Set type: genes differentially expressed after treatment with a drug or compound
Resource: https://clue.io/

Up-regulated or higher (60):
- ABCC8 (ATP binding cassette subfamily C member 8)
- ABR (ABR activator of RhoGEF and GTPase)
- ANKRD27 (ankyrin repeat domain 27)
- APAF1 (apoptotic peptidase activating factor 1)
- APEH (acylaminoacyl-peptide hydrolase)
- ARHGAP33 (Rho GTPase activating protein 33)
- ARHGDIB (Rho GDP dissociation inhibitor beta)
- ARHGEF10 (Rho guanine nucleotide exchange factor 10)
- ARHGEF40 (Rho guanine nucleotide exchange factor 40)
- ARMC8 (armadillo repeat containing 8)
- ASB1 (ankyrin repeat and SOCS box containing 1)
- ASMT (acetylserotonin O-methyltransferase)
- ATM (ATM serine/threonine kinase)
- ATN1 (atrophin 1)
- ATP5MJ (ATP synthase membrane subunit j)
- ATP6V0E1 (ATPase H+ transporting V0 subunit e1)
- CACNA1I (calcium voltage-gated channel subunit alpha1 I)
- CCL5 (C-C motif chemokine ligand 5)
- CD84 (CD84 molecule)
- CD86 (CD86 molecule)
- CDC16 (cell division cycle 16)
- CDH18 (cadherin 18)
- CDKL5 (cyclin dependent kinase like 5)
- CHIC2 (cysteine rich hydrophobic domain 2)
- CLDN9 (claudin 9)
- COL5A1 (collagen type V alpha 1 chain)
- CTTN (cortactin)
- DAXX (death domain associated protein)
- DICER1 (dicer 1, ribonuclease III)
- EGFR (epidermal growth factor receptor)
- ESR1 (estrogen receptor 1)
- FGF18 (fibroblast growth factor 18)
- GK (glycerol kinase)
- GPATCH3 (G-patch domain containing 3)
- GRK3 (G protein-coupled receptor kinase 3)
- GUCA2B (guanylate cyclase activator 2B)
- GYG2 (glycogenin 2)
- H2AC8 (H2A clustered histone 8)
- HNRNPC (heterogeneous nuclear ribonucleoprotein C)
- HROB (homologous recombination factor with OB-fold)
- IGHM (immunoglobulin heavy constant mu)
- IMPG1 (interphotoreceptor matrix proteoglycan 1)
- INTS9 (integrator complex subunit 9)
- ITCH (itchy E3 ubiquitin protein ligase)
- ITGB5 (integrin subunit beta 5)
- ITM2B (integral membrane protein 2B)
- KLF9 (KLF transcription factor 9)
- LAGE3 (L antigen family member 3)
- LYRM1 (LYR motif containing 1)
- NCR1 (natural cytotoxicity triggering receptor 1)
- OXCT1 (3-oxoacid CoA-transferase 1)
- PDGFRL (platelet derived growth factor receptor like)
- PLIN3 (perilipin 3)
- POLR2I (RNA polymerase II subunit I)
- PRR16 (proline rich 16)
- PSME2 (proteasome activator subunit 2)
- RPN1 (ribophorin I)
- STAT5B (signal transducer and activator of transcription 5B)
- WASF3 (WASP family member 3)
- ZC2HC1C (zinc finger C2HC-type containing 1C)

Down-regulated or lower (19):
ZNF91 NPY ACTG1 KLK10 NR3C1 H2BC8 IDH2 SPAG7 NPR2 C6orf62 APOOL MARS1 RAB11B CMAS H2AC11 NPAS1 LMF2 IFNA2 ARMC1
